Organism: Homo sapiens
Source: Enrichr library LINCS L1000 Chem Pert
Set type: genes differentially expressed after treatment with a drug or compound
Resource: https://clue.io/

Up-regulated or higher (20):
- ANK1 (ankyrin 1)
- ATXN10 (ataxin 10)
- BRD3OS (BRD3 opposite strand)
- CAPRIN1 (cell cycle associated protein 1)
- CDKN2D (cyclin dependent kinase inhibitor 2D)
- CES2 (carboxylesterase 2)
- CHM (CHM Rab escort protein)
- COPS7B (COP9 signalosome subunit 7B)
- COPS8 (COP9 signalosome subunit 8)
- HYAL4 (hyaluronidase 4)
- KRT31 (keratin 31)
- MARS1 (methionyl-tRNA synthetase 1)
- MTCL1 (microtubule crosslinking factor 1)
- NPRL3 (NPR3 like, GATOR1 complex subunit)
- PPP1R7 (protein phosphatase 1 regulatory subunit 7)
- ZKSCAN5 (zinc finger with KRAB and SCAN domains 5)
- ZNF10 (zinc finger protein 10)
- ZNF232 (zinc finger protein 232)
- ZNF821 (zinc finger protein 821)
- ZNF83 (zinc finger protein 83)

Down-regulated or lower (29):
- BMP2K (BMP2 inducible kinase)
- DSG2 (desmoglein 2)
- AMT (aminomethyltransferase)
- AKR1C1 (aldo-keto reductase family 1 member C1)
- EPPK1 (epiplakin 1)
- CACYBP (calcyclin binding protein)
- CDK2 (cyclin dependent kinase 2)
- CBFA2T2 (CBFA2/RUNX1 partner transcriptional co-repressor 2)
- BATF (basic leucine zipper ATF-like transcription factor)
- CENPM (centromere protein M)
- ARHGAP28 (Rho GTPase activating protein 28)
- FPR2 (formyl peptide receptor 2)
- CA12 (carbonic anhydrase 12)
- CHRDL1 (chordin like 1)
- ABL1 (ABL proto-oncogene 1, non-receptor tyrosine kinase)
- NOTCH1 (notch receptor 1)
- CFAP45 (cilia and flagella associated protein 45)
- EP400 (E1A binding protein p400)
- LYRM1 (LYR motif containing 1)
- FXYD5 (FXYD domain containing ion transport regulator 5)
- CCN2 (cellular communication network factor 2)
- CAD (carbamoyl-phosphate synthetase 2, aspartate transcarbamylase, and dihydroorotase)
- OR7A5 (olfactory receptor family 7 subfamily A member 5)
- DPT (dermatopontin)
- DLGAP1 (DLG associated protein 1)
- NAXD (NAD(P)HX dehydratase)
- CR2 (complement C3d receptor 2)
- AMZ2 (archaelysin family metallopeptidase 2)
- FAM131B (family with sequence similarity 131 member B)

Set: CPC006 VCAP 6H-purmorphamine-44.4
